Organism: Homo sapiens
Source: Enrichr library RummaGEO DrugPerturbations 2025
Set type: genes differentially expressed after treatment with a drug or compound
Resource: https://rummageo.com/

Up-regulated or higher (468):
JDP2, CHST3, SMIM44, GIGYF1, PGM1, MMP3, SYNGR1, GLUL, MMGT1, MAP3K2, ACTR10, ATP10D, UQCR10, LMBR1, WDR37, TRIM2, METTL9, H2BC5, BLCAP, ZFTA, TSC22D3, RASA3, SLC44A1, TGFBR3, SKIDA1,
ERMAP, CAMSAP2, CADPS2, H2BC12, RIN2, CMPK1, COX7C, GLB1, NOG, MTSS1, ITGA11, C6orf120, ARK2C, IFNAR1, ARFGEF2, C1orf198, PRKCD, AGAP1, RPL38, TM9SF2, ZNF286A, PMEPA1, IL17RA, TLK1, JADE2,
CNOT12, UBE2Q2, SLC1A1, CALD1, MAP3K8, MAML3, GABRA3, AK3, TRAK1, PCYOX1, MAML1, PTK2, PLAG1, ARRDC2, OSBPL1A, SPOCK2, SH3PXD2A, RAVER2, RAB3D, MSL1, B2M, TMBIM6, VPS54, CILK1, ATPSCKMT,
ANKDD1A, NDRG3, SLC39A11, SLC25A24, UBFD1, LOX, CCNJL, KLF13, SLC39A6, SSH2, CLCA2, KCTD21, PAFAH2, SRD5A1, ABCA2, GNPTG, EEIG1, SNX9, KDM3A, SBNO1, FAM222B, HADHB, PCGF5, ALDH5A1, ANPEP,
LZTFL1, EIF2AK1, TTC39C, RPL11, ATP6V0E1, GM2A, ZMYM2, FRMD4A, H2AC6, RPL19, IMPDH1, PRKX, GMPR, RPL39, SOCS1, CYB5R3, SESN3, MSRB3, MYT1, CTSA, ARL15, ITPR1, WASHC2A, M6PR, PRR14L,
EXOC7, CFH, TMEM131L, EPHA4, PAIP2B, FAM171A1, HS6ST3, CMBL, IL1R1, SCAMP1, NCOA2, TBC1D14, LMLN, CHD7, SRP14, CACUL1, ZFHX3, SPECC1L, CDON, WWP1, CTTN, CYBRD1, MTFR1L, FLRT2, IFI6,
SLC2A13, CTBP2, CUX1, CARNMT1, GNAI2, EDNRA, IL6R, ARPC3, PTPRA, CTSC, NIPAL3, DDHD1, PIK3R2, STX12, MOSPD2, ATG14, VPS33A, FAM78A, NUDT16, MINAR1, KIF3B, KDELR1, PGBD4, DNAAF9, GRB10,
HYCC2, MLLT6, TULP3, PEDS1, MT1E, UBTF, H4C15, INTS10, UBE3C, CTSZ, SNRPN, DESI2, TRNP1, CRK, EDEM1, QSER1, ZBED4, IL31RA, MINK1, PLXNA2, DNAJC13, PCYT2, ZNF652, TMTC4, PPIB,
FYCO1, ARHGEF7, PEX11B, ZNF395, PTPN13, IST1, TMEM229B, RREB1, STK17B, CSNK1G1, ADAM22, H2BC21, UBN2, UHMK1, RAPGEF1, NETO2, NIPAL2, KCNAB2, STXBP5, BPTF, NOVA2, NT5E, PTPRU, CNOT6, IFI44L,
RPS27, CLN8, TNRC6B, SCFD2, SMARCD2, VPS26B, BLOC1S6, SMURF2, C1orf21, PRDM1, EIF4EBP2, MAPT, TTLL11, MINDY2, DKK3, MPRIP, PCDHB11, ATXN7L3B, NPTX2, RNF44, API5, AP2M1, LAPTM4A, HDAC1, SUFU,
DUSP22, GPSM2, INPP5A, ADD1, SLC33A1, FAM217B, PEX11A, PDZD8, TSPAN18, COL16A1, ARL6IP5, RSU1, CCN5, C2CD2, MLXIPL, BICRAL, TMEM87B, ACAP2, CXXC4, ST3GAL1, GSE1, DGLUCY, NCOA1, PLEKHO1, BACE2,
SDHC, ZDHHC7, MACO1, ELMOD2, LTBR, SORL1, NCOA6, DEPTOR, DYRK2, MYRFL, CSRNP3, MBD5, RSPRY1, HSPA1B, GLI3, KCNH8, ST3GAL5, URI1, NKAIN2, CREBRF, ANKIB1, STRADB, GPR137B, FUNDC2, ELFN2,
TARS3, BTBD7, PTPN4, SLC35E2B, TM7SF3, COL6A3, FBXW7, PCMTD1, TBC1D9, P4HA2, CDKN1B, SMARCC1, RETREG1, CMKLR1, INSR, HMGN3, ANP32A, CIDEC, PLCD3, RNF157, ABLIM1, LASP1, ZNF75D, TTC3, CA12,
SFXN1, RASA2, H2BC4, STON1, KIR2DL4, FBXL17, FSCN1, PDE7A, PHTF1, PLXNB2, RRBP1, FUT8, RPRD1A, EHBP1L1, SSH1, PTPRS, SLC25A30, VASH1, KLHL42, TNRC6A, ASXL2, SFXN3, BRWD3, TMEM63C, CALM3,
INSYN2B, PIEZO1, HECTD2, GNG11, EIF2AK4, CNNM2, PRKAR2A, KIAA0319L, FAM120C, FMO3, B4GAT1, CHRM3, NOL4L, SSR1, SNX25, LATS2, UNC5C, IMPA2, MFGE8, ZCCHC14, GLCCI1, C1orf115, MAP3K3, PPARA, C5,
HDAC4, BCL9L, ABCC2, PURB, AGPAT3, TMED5, LPCAT1, SHISAL1, BTRC, STRIP1, BMPR2, C11orf21, NUMBL, PKP4, KDR, RALGAPA2, MAML2, TNFRSF10D, CASTOR2, GPX8, RNF38, EPB41L4B, GPR107, IFT70A, CROT,
SEMA4C, MGAT4B, ARPC1A, SCGB1D1, ITGA10, MFAP3L, ARID1B, FAM168A, EOGT, SPRING1, NPTN, TMEM245, PRRG1, TIMP2, HTRA3, HMGA2, CAB39L, CPOX, ITGA3, SETD1B, ZNF618, EFCAB14, GIMAP2, MRS2, ADA,
ABLIM3, SH3BGRL2, TMCC1, ANKRD11, CD44, DENND2B, TMEM158, C2orf66, RNF152, EFR3A, HDAC5, SMARCA2, RASSF4, GTF3C4, CORIN, GPR155, RCAN3, AHSA1, CALCOCO2, CDK19, PLOD1, PCDHA4, THRA, PTPN3, MARCKSL1,
ANKH, CPSF1, DCUN1D4, FAM120A, PDCD6, PABPC1, TBC1D16, TRPM7, KIF1C, CLYBL, APPL1, MAPKAPK5, TUBB, SLCO2A1, CAPN2, CCNG2, SDC3, LARP1

Down-regulated or lower (302):
AAR2, AARSD1, ABL2, ACP2, ACTR3, ADAM12, AGK, AGPAT5, AHR, AIFM2, AIG1, ANKRA2, ANKRD52, AP1S3, AP3M2, AP4E1, AP5S1, ARAF, ARL14EP, ARL5B, ARRB2, ATRIP, AXL, BBS4, BCL2L2,
BMP5, BSG, C11orf24, C11orf71, C11orf96, C1orf174, C5orf22, C6orf89, CATSPER1, CCDC169, CCDC97, CCNT1, CD55, CDCA7L, CDK2, CDK5RAP3, CDK8, CDKAL1, CHMP1A, CKS1B, CLDND1, CLIC1, CNN3, COL3A1, COLGALT1,
CORO1C, CRLF3, CRYBG1, CSTF1, CYB561D1, CYP20A1, CYREN, DDAH2, DDX47, DDX56, DENR, DGUOK, DHRS11, DHX33, DMBT1, DRAM1, DRG2, EDC3, EIF2B3, EIF3I, EIF4G2, EIF6, ELOF1, ENO2, EVI2A,
EXOG, EXOSC2, FAM169A, FAM24B, FAT3, FBXO45, FCMR, FGFBP3, FHL2, FNDC3A, FOXRED1, FRMD5, FUS, GAS2L3, GINS4, GLO1, GMPPA, GNL3, GNPNAT1, GOSR1, GRID1, GTF2E1, GTF2H3, HBEGF, HPSE,
HSD17B8, HSF2BP, HTATIP2, HUS1, HYCC1, IDH3A, IGHMBP2, IL20RB, IL6ST, IMMP1L, IMMT, INPPL1, INTS9, IPO11, IPO9, KANSL3, KATNA1, KATNAL1, KCTD12, KHDRBS3, KIF5C, KLHL12, KMT5A, KNOP1, KRABD4,
KSR1, LAMTOR1, LAMTOR3, LAS1L, LETM1, LMBRD2, LSM11, MAD2L1BP, MAD2L2, MAGEA3, MAN2A1, MANBAL, MAPK6, MAPKAPK3, MCUR1, MDC1, MED20, MEST, MGME1, MICOS10-NBL1, MIF4GD, MITF, MKS1, MORN4, MPDU1,
MPP7, MRPS10, MSANTD3, MSTN, MTFR1, MTHFD2, MTMR9, MTRR, MUL1, MYEF2, NAGA, NAT9, NEURL4, NIT1, NLRP4, NSUN2, NUDT19, NUP205, PDE12, PEAR1, PFAS, PGM2, PHC2, PHF20L1, PLEKHB2,
PLPP6, PNPO, POLR1D, POLR3K, PPP1R3B, PRNP, PROSER2, PRPF19, PSG4, PSG5, PSMD3, PSPH, PSTPIP2, PTGES3L-AARSD1, PTPN22, PVR, R3HDM1, RAB21, RAB32, RAD18, RANBP1, RBM34, RBM7, RCAN1, RCC2,
RCL1, RMDN3, RMND5A, RND3, RNF11, RNF7, RNPEPL1, RNPS1, RRAGA, RRAS2, RRP12, RRP15, RUNX2, SAP18, SCAF4, SCAMP3, SERINC5, SIKE1, SINHCAF, SLC12A8, SLC16A1, SLC25A40, SLC25A45, SLC27A2, SLC30A4,
SLC30A6, SLC35F2, SLC35G2, SLC7A5, SLC7A8, SLC8B1, SLC9A8, SLIT2, SLTM, SMG5, SNX24, SNX30, SPANXN5, SPATA33, SPSB2, SRPRA, SRRD, SSBP1, ST18, STRN4, SURF4, SYNJ2, SYT1, SYT12, TAB2,
TACC1, TGDS, THUMPD3, TIMELESS, TMEM33, TMEM41B, TMEM87A, TNPO2, TNS4, TOX, TPM3, TRAPPC4, TRIM10, TRIM14, TRIM29, TRIM5, TRIM58, TRIML2, TSTD2, TTL, TTLL10, TTLL7, TUFT1, UBE2R2, UBLCP1,
UFM1, UGDH, ULK3, ULK4, UNC13D, USP36, USP54, UTP15, VHL, VSTM1, WDR7, XPO5, XRCC1, YTHDF1, ZBTB35, ZBTB38, ZC3HC1, ZFR, ZNF24, ZNF250, ZNF32, ZNF343, ZNF410, ZNF586, ZNF772,
ZSCAN12, ZSCAN21

Gene set: GSE128099,GSE128159 1 V 2 GEMCITABINE HUMAN
Study: GSE128099, GSE128159
